AA-62-JP26_10uM
Homo sapiens, Harmonizome dataset NIBR DRUG-seq U2OS MoA Box Gene Expression Profiles

Dose=10uM, (7R)-2-amino-7-[4-fluoro-2-(2-methoxy-1,3-thiazol-4-yl)phenyl]-4-methyl-7,8-dihydro-6H-pyrido[4,3-d]pyrimidin-5-one, Heat Shock Protein 90 (hsp90) Inhibitors targeting HSP90AA1 (Novartis, 57462510)

Link: https://pubchem.ncbi.nlm.nih.gov/compound/57462510
Set type: drug perturbation
Association: gene-drug perturbation associations by differential expression of gene following drug perturbation
Measurement: gene expression by RNA-seq

Increased expression (253):
HSPA1A, HSP90AB1, MS4A15, KRT4, AKR1C2, ABCB5, CLU, EEF1D, CRYAB, CRB2, RPL19, MYL4, PRDX5, RPL3, HSPB1, RPS4X, TPT1, RPL13A, PCBD1, RPS3, CCT3, HSP90AA1, DNAJA1, ATP5MC2, VIM,
RPS11, SELENOP, RPL11, LY6D, TMPRSS2, RPL15, NOP53, AHSA1, MT1E, NNMT, CALY, PFDN5, RPS9, RACK1, MRPL13, SERF2, HSPA8, UXT, TNNI1, HBA2, PRDX1, PLOD1, RPS10, ALPP, CLIC5,
FTL, SFTPA2, RPL28, PTRHD1, RPL37, RPL4, NPC2, GRN, RPL18, FGD3, RPS5, RPLP1, RPL8, RPL27A, EIF3K, FAM178B, MYL1, EIF3L, RPS16, DCTN3, UBC, ERGIC3, RSL24D1, RPL32, EEF1A1,
ST13, MBOAT7, EIF1, TRPV3, KCNQ1, CCND2, KISS1, SELENOW, SERPINH1, RPL5, RPL12, EIF3H, RPL30, RPL7A, RPS8, TIMP3, TUBA1C, COX4I1, HSPD1, GAL3ST1, RPLP2, FKBP4, UBA52, SELENOM, NDRG1,
TXNIP, PTTG1, RPL18A, SNAPC1, RPS28, RPL27, TGM1, MXD4, TRMT112, TROAP, PSMB4, RPL23, HLA-C, NBEAL1, SECTM1, RPS18, RPL38, AVPI1, SLC25A3, HLA-B, CTSL, GPX4, FAM167B, HSBP1, AZIN2,
CCNB1, ZMAT4, LDHB, MISP, CYGB, RPS6, C12orf57, MTURN, ALKBH7, KPNA2, SLC25A5, AGPAT2, MFAP5, FKBP2, CDC20, CXCL14, ITIH5, ZNF581, KRT18, ARL6IP1, RPSA, MKNK2, PGF, AKR1C3, FAU,
GOLGA7B, NCAPD2, HDAC5, PHACTR3, COL5A3, S100A4, CYP4F3, RPL31, INPP5D, SLC17A5, ZNF90, NR4A3, OTOP2, HIGD2A, COX7A2L, AGO4, HMG20B, RPS13, TOGARAM2, MYL9, RPL34, MAGED2, SLC2A3, TMEM256, RPS7,
ZBED2, RPS23, TMEM86A, LRRC41, TACR1, PDK2, CD81, HCN1, COX6A1, CCL26, CSNK2B, NDUFS3, TNNT2, GSTP1, RPS24, GAB2, ATP5F1C, SSR4, CLSTN1, RPS15A, HSPA1B, FTH1, SOD1, CTNNBIP1, POLR1D,
P4HA2, AFF3, RPL7, MRPL51, VAX2, DNAJB1, PLPPR1, MAST3, TLE5, CCNI, RPS2, UBXN1, C1S, GALNT9, DEDD2, TMPRSS3, TMEM139, CCL2, CD44, SH3BP5L, ATP6AP1, SERPING1, RPS15, CTSF, ACVR2B,
WBP2, RPL26, TIMP1, TMEM101, RASSF4, C12orf43, PBXIP1, CPNE1, BLOC1S1, COL3A1, WDTC1, ANO2, KDM6B, REPIN1, COX7C, RNF26, ZNF114, CDKN1C, TM4SF1, CNN2, PTOV1, LHX5, RPL29, TUBA3E, DDIT4,
CITED2, CYTH2, LETMD1

Decreased expression (304):
PMEPA1, SERPINE1, MYEOV, REXO2, RRM2, CLPTM1L, ID1, CCDC85B, NF2, JPT1, IER3, BOP1, TGM2, GADD45B, HNRNPAB, TFDP1, CENPM, UPP1, DTYMK, EIF4EBP1, KRT81, KRT75, MCM7, NDUFAF8, MRPL14,
KRTAP2-3, JUND, SDF2L1, PPP1R14B, CMTM3, ATP5MC1, COTL1, CISD3, CCNE1, CENPX, DDAH2, AP1M2, DHRS2, SLC25A21, FHL2, SRMS, TPI1, ATOX1, AMIGO2, GINS2, HRNR, TPM1, FEN1, JUN, DCTPP1,
CDCA4, MCM3, LAYN, DGCR8, FRMD6, PDXK, MCM5, RBM14-RBM4, TSPAN5, MCM6, PTMA, TCF19, NT5C, MTLN, RNASEH2A, NT5DC2, SIVA1, LSM7, FOXD1, PAQR4, TGFBI, RPS19BP1, DNAJC5, HMGA1, ENO1,
RANBP1, DNAJC9, HNRNPD, C19orf25, LAGE3, SPPL2A, SPATA33, KRT10, EEF1A2, EIF6, CHAC1, E2F1, RUNX1, TUBG1, GLS2, EIF5AL1, CDC45, CCND3, CDK4, ARPC1B, MFAP2, FOSL1, CDC42EP1, NOP56, MCM4,
SRSF2, NME1, KRT80, LOC112694756, NCS1, FSTL3, TAGLN2, BMS1, ZNF749, CDC6, ID3, ASL, MTFP1, KRT34, CYCS, SLC1A5, TIMM13, TRIM47, MELK, FHOD1, SCO2, PLAUR, MRPS34, TGFB2, MYBL2,
MYL6, FANCA, CCDC9B, CRIP2, JPT2, UCK2, TRIB3, UQCC3, YWHAH, CREB5, CAVIN1, FIBCD1, MTHFD1, RASGRF1, SNRPB, HMOX2, UBL4A, MTHFD2, SMIM29, SEMA7A, PRPF19, DCBLD2, THY1, POP7, KCNN4,
SLC29A1, TRA2B, CTPS1, SLC35B2, VMP1, C1orf122, ESYT1, CNN3, PFN1, EBNA1BP2, BHLHE40, CCN2, MICOS10, RAB32, LBHD1, POLR3K, EIF2S1, PRELID1, MANF, MSANTD3, PAXX, FADD, TOMM5, PKMYT1, PPIF,
FARSA, MRPL12, RBM3, AP2S1, MRPL57, GPATCH4, CLTB, CMSS1, PSMG3, ENTR1, CSRP1, PSMD8, PIGW, GUK1, S100A11, RPL22L1, MICAL2, GALE, C1QTNF2, EXOSC5, MRPL41, CPA4, GALK1, PYCR1, CKLF,
IFRD2, NTMT1, MDFI, TLCD3A, FASN, SDC4, DDX56, NXT1, ZFP36L1, RBFA, IPO4, TXNL4A, MFSD2B, SCD, NUDT8, PFKP, ARHGAP10, RAB34, CDCA5, CRELD2, SSNA1, PHLDB2, EXOSC2, SSBP4, TIMCC,
PVR, CLIC1, POLD2, PLCB3, TTLL12, TNFRSF12A, PSMD3, ARHGEF40, PDLIM7, TAC4, HAPLN3, EIF4A3, PLEKHJ1, NPPB, SMCO4, PGP, DNAJB2, C19orf73, HIRIP3, EIF3B, ARID5A, MAPK9, SLC10A3, SPNS1, SPHK1,
YDJC, SUN3, TBCD, COL16A1, BYSL, SRSF7, POLR2L, BCCIP, PGAM4, EPHA2, PPP3CA, KCTD15, PGRMC2, EDARADD, ANAPC11, IRAK1, GRWD1, SLC20A1, MAFF, LRR1, S100A2, BATF3, RFC2, CSTB, PYCR3,
SLX1B, SLC43A3, MVP, FUS, CCDC137, LETM2, PAFAH1B3, RHOB, FAM50A, ITGAE, FASTKD4, VPS72, CAPN2, DCXR, EZR, EDF1, PCBP4, NOL12, RABIF, ARHGDIA, INHBA, DGCR6L, SHISA5, SAMD11, MICALL2,
MAP7D1, ORAI2, POLR2D, FTSJ3
